Organism: Rattus norvegicus
Source: Enrichr library DrugMatrix
Set type: genes differentially expressed in rat or human cells and tissues after a compound
Resource: https://ntp.niehs.nih.gov/drugmatrix/

Up-regulated or higher (291):
Tnni3k, Clu, Slc35f5, Napa, Pacsin2, Man1c1, Cox7b, Ap1s2, Mfn2, Trim72, Atf3, Acaa2, Pitpnb, Ppif, Gpat4, Cpd, Lmod2, Optn, Pdk4, Sik1, Tceal9, Sorbs2, Retsat, Scmh1, Emc3,
Lcn2, Ttn, Prpf6, Tnks2, P2rx5, Cisd2, Fhl1, Pole, Cebpd, Etnk1, Fabp4, Tmem134, Zfp330, Adamts9, Kcna2, Neurl2, Dot1l, Plpp3, Rbm18, Pdk2, Obscn, Esam, Rps20, Cpne3, Cox6a2,
Ube2b, Kmt2b, Hnrnpk, Ppfibp1, Cyb561a3, Stat3, Pfdn5, Cidea, Slc38a2, Spcs3, Lrrfip1, Ak3, Phlda3, Tnfsf12, Plcl2, Gnpat, Rpl10, Sdhb, Ccl2, Tsc2, Sh2b1, Ctsh, Rpl23, Ehd4, Cops9,
Tsen34, Tns1, Lamb2, Acadm, Eif2s2, Rock2, Uqcc1, Mtus1, Phldb1, Phlda1, Gfm1, Hbs1l, Btg2, Ugp2, Capg, Dennd2b, Kars1, Lgals8, Ifngr1, Nap1l4, Dsp, Dusp3, Lmcd1, Wnk1, Eci3,
Mrps18b, Glod5, Atp5mc2, Irf2bpl, Smpd1, Ephx1, Fyttd1, Tcp11l2, Tomm22, Mybpc3, Fbh1, Derl1, Atraid, Tmem252, Cast, Arhgap21, Crem, Hadhb, Acadvl, Cavin1, Pdlim3, Tnnt2, Mast4, Cfap298, Glrx3,
Rmnd5a, Col14a1, Parm1, Pgk1, Ptp4a3, Dennd5a, Cpeb4, Hmgn3, Laptm4b, Gadd45a, Synj2, Alpk3, Rpl10a, Rapgef5, Slc12a7, Fkbp1a, Cs, Rab6a, Cdc50a, Bag3, Cd63, Echs1, Eif4g2, C1h11orf58, Lyve1,
Srsf5, Acsl1, Cox8b, Txnip, Scp2, Atp1b1, Sptbn1, Adamts1, Xirp1, Stradb, Rps8, Nexn, Cdkn1a, Agpat1, Slc25a30, Sorbs1, Clk4, Sertad1, Bmpr2, Dlat, Vmp1, Hectd1, Gpihbp1, Psme4, Mgmt,
Tpm4, Mgat3, Auh, Akt1, Qki, Hspb6, Eif3a, Mrps9, Dusp8, Itgb1, Anp32e, Ifrd1, Morc3, Ddx1, Csrp3, Pkp2, Enc1, Ppp2ca, Ppm1b, Pdlim1, Slain2, Fam107a, Pmpca, Abcf1, HIST1H4B,
Vdac2, Kctd9, Tsc22d1, Marcksl1, Ndufb5, Chchd3, Nisch, Nlgn2, Ddc, Ncln, Per1, Nedd4, Cpt1b, Ppp1cb, Mrfap1, Poglut3, Retreg1, Psmb7, Spop, Mypn, Tacr1, Son, Ccng1, Dhrs3, Ivns1abp,
Cycs, Penk, Fermt2, G3bp2, Atp5mc3, Rps19, Ube2g2, Kgd4, Tob2, Rxrg, Bpnt1, Rbm10, Lhfpl6, Txndc12, Sdcbp, Cryab, Ndufb11, Mmp2, Hprt1, Nnt, S100a1, Psmc2, Pyroxd2, Hand1, Ets2,
Ppp2r1b, Depp1, Abra, Gfpt2, Fat1, Mcee, Eif5b-ps1, Eif2s3, Dusp11, Canx, Acox1, LOC685548, Ppp2r5c, Hspa5, Ptpn11, Resf1, Gja1, Vegfa, Hnrnpa1, Wsb2, Slc4a3, Lamtor2, Zfp36, Akap12, Samm50,
Stk10, Nploc4, Myo1b, Acta1, Cd36, Plat, Abcb6, Slc16a1, Stmp1, Anxa5, Clpp, Tpt1, Ccn2, Hspb8, Fkrp, Usp2

Down-regulated or lower (309):
Rarres2, Sox18, Msrb1, Acta2, LOC100910973, St3gal6, Myl3, Slc25a20, Cavin3, Ndufs2, Eef1b2, Rnasek, Gga3, Nptxr, Tagln, Tmem38a, Dhrs7c, Timm23, Ghdc, Ccni, Prkar1a, Fbxw5, Eif3h, Decr1, Sdhd,
Gsta2, Selenoh, S100a4, Pmvk, RT1-Da, Tubb5, Ppp1r14c, Urod, Bsg, Arhgdib, Mpc1, Dcxr, Lias, Sod1, Ei24, S100a16, Atp5f1a, Hspa8, Hddc3, Uqcrc2, Ccl5, Tpm1, Cd74, Tmcc2, Uhrf2,
Ngdn, Hmgb2, Ckm, Faap24, Rsad2, C20h6orf136, Cavin2, Stard7, Atp6v1c1, Stn1, Scn7a, Macrod1, Tmem204, Babam2, Pccb, Tmpo, Bola1, Pabir1, Mmp14, Park7, Psme1, Ptgis, Ier2, Lamtor1, Calm2,
Mrpl28, Mlip, Mbd3, Rere, Tle5, Cxxc5, Rpl32, Slpi, Sparc, Ndufs6, Col6a3, Hopx, Immt, Rtn2, Lyz2, Rrad, Selenop, Tuba1b, Bnip3l, Eln, Alas1, Mrpl16, Calm3, Rps3a, Irf9,
Anapc5, Mfap5, Lypla2, Fitm1, Bckdhb, Mtch2, Mavs, Fundc1, Acat1, Sar1b, Idh3g, Hcfc1r1, Tfrc, Arl8b, Nptn, Cox7a2l, C13h1orf115, Araf, Rps5, Ldhal1, Coa5, Mrps5, Zfp36l1, Pecr, LOC690109,
Tpm2, Bzw2, Rnf10, Inpp5a, Atp5f1c, Egln1, Rbis, Irf7, Hnrnpm, Psmb3, Rps6, Rab5if, Banf1, Rpsa, Lgals1, Ywhah, Ostf1, Pgp, Atp5f1d, Pmm2, Strn4, Il16, Oas1k, Itm2c, Nipsnap1,
Zfand6, Commd8, Crat, Coq7, Pmp22, Gpx3, Akap17a, Cdc42, Trak1, Ndufa5, Macroh2a1, Pnp, Cuta, Sh3bgr, Rps10, Apoe, Maf1, Rrp7a, Dlc1, Nrep, Emc10, Fmo1, G0s2, Sgcb, Mif,
Txn1, Nme2, Bcas2, Ldhb, Dpp7, Psmb4, Plekhf1, Atp5po, Fam89b, Pnrc1, Pklr, Dnpep, Ubl3, Armcx2, Vps51, Pdk1, Tagln2, Sparcl1, Ypel3, Htra3, Smad5, Ndufb8, Dynll1, Doc2g, Slc25a3,
Dcn, Mgp, Usp18, Capn15, Khk, Bri3, Rnase4, Agl, Adora3, Stmn1, Plpp7, Hadh, Hrc, Timm10, Ccl6, Gask1b, Ddit4l, Mylk3, Adgre5, Ndufs7, Alas2, Tppp3, Psma4, Wdr13, Lage3,
Manf, Tigar, Prph, Use1, Gclm, Prdx2, Cdkn2c, Ibsp, Tmem14c, Ybx3, Shmt2, Tmem126a, Akr1b1, Tnni3, Rab3a, Hikeshi, Myadm, Grpel1, Ldb3, Inhbe, Cbr4, Sert1, Mmp15, Sln, Cfl1,
Vim, Aoc3, LOC100910558, Rtl8a, Cdipt, Mdh2, Mrps35, Mpst, Uqcrh, Luc7l2, Cr1l, Ltbp4, Rpl12, Timm21, Arid2, Trappc2l, Plac8, Lsp1, Ndufv2, Mrps25, Hhatl, Nudt4, Bzw1, Ucp2, Igfbp5,
Mtx2, Apoo, Fos, Cdh13, Rnpep, Mrpl17, Rps11, Gstp1, Asic3, Mrps30, Tmem50a, Chmp5, Inha, Tyrobp, Tmem41a, Bpgm, Pttg1ip, Eif5, Itgb1bp2, Id3, Pxmp2, Acadl, Pgam1, Casq1, Pofut2,
Smap2, Ankmy2, Kdelr1, Uqcc2, Mpp1, Ppp1r18, Amhr2, Cog2, Fam111a

Gene list: Mitoxantrone-2 mg/kg in Saline-Rat-Heart-3d
